Gene set: GSE146982 4 V 2 METFORMIN HUMAN
Species: Homo sapiens
Database: Enrichr library RummaGEO DrugPerturbations 2025
Study: GSE146982
Set type: genes differentially expressed after treatment with a drug or compound
Resource: https://rummageo.com/

Up-regulated or higher (909):
AASS, ABLIM3, ABRACL, ABTB2, ACAP2, ACOT7, ACP6, ACSL4, ACTG1, ACTL6A, ACTN1, ACTR3, ADAM10, ADAM12, ADAM19, ADAMTS1, ADAMTS12, ADAMTS3, ADAMTS5, ADAMTSL1, ADAMTSL3, ADARB1, ADD1, ADD3, ADORA2A,
ADPRS, AFAP1L1, AFDN, AFF2, AFF3, AGPAT3, AHNAK, AIDA, AK4, ALDH1L2, ALOX5AP, ALS2CL, AMOT, AMZ1, ANKH, ANKRD1, ANO10, ANOS1, ANTXR2, ANXA6, AOX1, AP1S2, AP2M1, APBB2, APLN,
APOL1, APOL6, APOLD1, ARF4, ARFGEF1, ARFRP1, ARHGAP22, ARHGAP6, ARHGEF2, ARHGEF35, ARHGEF5, ARHGEF6, ARID5A, ARL14EPL, ARMC1, ARPC1A, ARPC2, ARPC4-TTLL3, ARRDC4, ARSJ, ASPH, ATAD3B, ATG7, ATP10D, ATP11B,
ATP2B4, ATP6V1C1, ATP6V1H, AURKA, AURKAIP1, AXL, B3GNT5, B4GALT2, B4GALT7, BCAT1, BEND5, BEND6, BEND7, BIRC2, BLTP3A, BNC1, BOK, BPNT2, BTN3A3, C11orf52, C11orf68, C12orf75, C1orf52, C1QTNF1, C2CD2,
C3AR1, C8orf88, CA2, CAB39, CACNA2D4, CALCB, CAMK4, CAP1, CAPN2, CAPSL, CARS1, CASK, CASP10, CASP4, CAV1, CAV2, CAVIN1, CAVIN3, CBFB, CBL, CCBE1, CCDC80, CCL28, CCM2, CCM2L,
CCNA1, CCND1, CCRL2, CCSER2, CD163L1, CD40, CD47, CD70, CD82, CDC20, CDC50A, CDCA8, CDCP1, CDH13, CDH2, CDH6, CDHR1, CDK18, CDV3, CDYL2, CENPW, CFAP47, CFH, CGNL1, CHRDL1,
CHST14, CHST15, CHST3, CHSY3, CLDN1, CLDN6, CLIC4, CLMP, CLPTM1L, CLTCL1, CNDP2, CNIH3, CNN2, CNN3, CNTN6, CNTNAP1, COL13A1, COL23A1, COL6A3, COL7A1, COPB2, COPS5, COPZ2, CORO7-PAM16, CPED1,
CPNE3, CREB3L1, CRIP2, CRLS1, CRYBG1, CSAG1, CSF1R, CSNK1A1, CSNK2B, CTAGE8, CTBP1, CTNNA1, CTSW, CXCL8, CYB561, DAAM2, DAB2, DAPK3, DARS1, DBH, DDAH1, DDX39B, DDX3Y, DECR1, DENND2A,
DEPDC1, DGKD, DGKI, DGKZ, DGLUCY, DHCR24, DHX38, DHX58, DIXDC1, DKK3, DLC1, DNAJB6, DNAJC15, DNMT3B, DNPEP, DOK7, DOP1B, DPYSL3, DRAP1, DSC3, DSG2, DTNA, DYNLT1, E2F7, ECI2,
ECM1, EDIL3, EFEMP1, EFHC2, EFNB1, EGFLAM, EGFR, EHD4, EIF1AY, EIF2AK4, EIF4ENIF1, EIF4G1, EIF5A2, ELAVL1, ELOC, ELOVL1, EMC2, ENAH, ENKD1, ENPEP, ENPP1, ENPP2, EPB41L2, EPCAM, EPHB1,
EPS8L2, EPSTI1, ERAP2, EREG, ERFE, EVA1A, F3, FABP5, FAM114A1, FAM20C, FAM219A, FAM91A1, FASTK, FBLN7, FBN1, FBXL7, FBXO39, FDFT1, FDX1, FERMT2, FGF5, FIGN, FKBP14, FLNC, FMNL3,
FNBP1, FRMD4A, FRMPD3, FSCN1, FSTL1, FUT4, FYCO1, FZD6, GALE, GALNT3, GALNT9, GARS1, GAS6, GCNT1, GCSH, GDPD5, GFRA1, GFUS, GINM1, GJB2, GJD3, GLIPR2, GLS2, GMPPA, GNA12,
GNAI2, GNB1L, GNG11, GNG12, GNG2, GOLGA8F, GOLGA8S, GOLT1A, GPBP1L1, GPR160, GPR173, GPR176, GPR22, GPR68, GPSM3, GPT2, GRIK4, GRIN2A, GRK6, GRPEL1, GRSF1, GSDMD, GSTM3, GTPBP2, GTPBP6,
GYPC, H2AZ1, HBS1L, HECTD3, HEG1, HERC5, HGD, HIGD1A, HMGCS1, HMGN1, HMGN2, HOMER2, HOMER3, HOXA10, HOXB4, HOXB9, HOXD10, HOXD11, HPS4, HRCT1, HS6ST2, HSPA13, HYOU1, IFFO1, IFI16,
IFI44, IFI44L, IFIT1, IFNAR2, IFT25, IGF2BP2, IGF2R, IGFN1, IGSF3, IL15RA, IL17RA, IL32, ILK, IMPA1, IMPDH1, INHBA, IQGAP3, ISG15, ISM1, ITGA4, ITGAV, ITGB2, ITGB8, JAM2, JOSD1,
JPH2, JPT2, KALRN, KANK1, KAZN, KCNIP1, KCNIP3, KHDRBS3, KIF20B, KIF26B, KIF4A, KIFC1, KIFC2, KIRREL1, KLHL13, KLHL14, KMT2A, KNSTRN, KPNA1, KPNA6, KRT15, KRT19, KRT79, LAMB3, LAMC2,
LAPTM5, LDB2, LDHA, LIMA1, LIMK2, LIPG, LMAN2L, LMBR1, LMF2, LMNB1, LMNB2, LONP1, LOXL1, LPXN, LRIG1, LRP12, LRRC61, LRRN4, LYN, LZTS1, MACF1, MACROH2A1, MAF1, MAGEA12, MAGEA3,
MAGEC2, MAGED1, MAGEH1, MAL2, MALRD1, MAMDC2, MAMDC4, MAN1A1, MAN2A1, MAP3K7CL, MAP4, MAP4K5, MAP7D1, MAPK13, MARCHF3, MAST2, MBOAT2, MCAM, MCC, MCL1, MCTP2, MDC1, MEA1, MEAK7, MEF2C,
MFSD2A, MICAL2, MICAL3, MID2, MIIP, MMP12, MMP14, MOCS1, MOGAT1, MOXD1, MRFAP1, MRPL13, MRPL39, MRPL4, MSN, MSR1, MSX1, MTAP, MTDH, MTFR1, MTHFD1L, MTMR2, MTSS1, MUL1, MVD,
MXRA5, MYH10, MYH9, MYL9, MYORG, NADK2, NANS, NBPF8, NCEH1, NCK2, NCKIPSD, NDN, NDST1, NDUFB9, NEFL, NEGR1, NFE2L3, NFIX, NFKB1, NFKBIZ, NIBAN1, NIPAL2, NLGN4Y, NLRC5, NLRP1,
NOC2L, NOTCH2NLR, NRAS, NRIP3, NSD2, NSMF, NT5E, NTM, NTNG2, NUCB2, NUDCD1, NUDT9, NUP155, NUSAP1, OGA, OGFRL1, OGG1, OR2A7, OSBPL10, OSBPL6, OTULIN, OXCT1, P2RX5, P2RY6, PAICS,
PANX1, PAPPA2, PAPSS2, PARP10, PARVA, PAX6, PAX8, PCDHB11, PCDHGC3, PCDHGC5, PCMT1, PCMTD1, PDAP1, PDCD10, PDGFC, PDHA1, PDPN, PEA15, PEF1, PEX2, PEX26, PGM2, PGM3, PIAS2, PICALM,
PID1, PIEZO1, PIGG, PIGK, PIK3R6, PINK1, PITHD1, PKIA, PKNOX1, PLAC8, PLEC, PLEK2, PLEKHF2, PLEKHJ1, PLEKHO1, PLGRKT, PLOD2, PLPP6, PLXNA3, PLXNB3, PMAIP1, PNRC2, POC1A, POFUT1, POGLUT3,
POLR1B, POMGNT1, POMT1, POU5F1, PPARA, PPIC, PPM1J, PPP1R13L, PPP1R2, PPP1R9B, PPP2R3B, PPP3CA, PRDX2, PROM2, PRPF38A, PRR5L, PRRC2A, PRSS53, PSMA1, PSMB10, PSMB2, PSMB8, PSMB9, PSMD2, PTDSS1,
PTGFRN, PTN, PTPRB, PTPRD, PTPRE, PTPRF, PTPRG, PTX3, PXK, QKI, RAB27A, RAB34, RAB3B, RAB43, RAB7B, RABGEF1, RAD21, RADX, RAI1, RALB, RANGAP1, RAP1A, RAP1GDS1, RAPGEF3, RARRES2,
RASSF4, RBBP7, RBIS, RBMS3, RBPJ, RCHY1, RER1, RFTN1, RFX8, RHEX, RHOC, RIPOR1, RND3, RNF128, RNF26, RNF4, RPAP1, RPS6KA1, RPS6KA2, RPUSD3, RRBP1, RTL8B, RUBCN, RUNX1, SAMD4A,
SAPCD2, SARDH, SARS1, SATB1, SATB2, SC5D, SCG5, SCML1, SDC3, SEC14L6, SEC22B, SEL1L, SEMA3F, SEMA5A, SEMA6D, SEMA7A, SERINC2, SERPINB7, SERPINB9, SGSM3, SH3BGRL3, SH3BP1, SH3GLB1, SH3KBP1, SH3PXD2A,
SH3RF2, SHANK1, SHC3, SHISA9, SHROOM3, SIDT2, SIM1, SIN3B, SKAP2, SLAIN2, SLAMF7, SLC12A4, SLC16A1, SLC16A2, SLC16A3, SLC17A9, SLC22A15, SLC25A37, SLC26A6, SLC2A10, SLC31A1, SLC38A5, SLC39A13, SLC43A1, SLC52A2,
SLC66A2, SLC6A8, SLC8A1, SLCO2A1, SLCO2B1, SLCO3A1, SLFN11, SLIT2, SLITRK2, SLITRK4, SLTM, SMAGP, SMAP2, SMARCA2, SMARCA4, SMIM10, SMPD4, SMTN, SNRPC, SNTB1, SNX7, SOAT2, SORBS1, SORCS2, SP100,
SPANXA2, SPATC1L, SPCS1, SPHK1, SPTBN5, SQLE, SRD5A1, SRF, SRP72, SRPRA, SSBP3, SSPN, SSR1, SSR3, ST8SIA2, STAC, STAP2, STARD4, STBD1, STIMATE, STING1, STK10, STK25, STK26, STK39,
STRIP2, STXBP6, SUGP2, SUMO2, SUN1, SUSD4, SYPL1, SYTL2, TAB2, TAC4, TACC3, TAGLN3, TBC1D3D, TBC1D3I, TBC1D9B, TCEA1, TCEAL8, TCF19, TCF7, TEK, TENM2, TENM4, TENT4A, TERF1, TFF3,
TFRC, TGFB1I1, TGFB2, TGM5, THRB, THY1, TINAG, TJP2, TLE4, TLN1, TLR2, TMED5, TMED7, TMEM14B, TMEM163, TMEM178B, TMEM184B, TMEM200B, TMEM234, TMEM243, TMEM255B, TMEM273, TMEM50B, TMEM68, TMEM71,
TMEM92, TMEM98, TNF, TNFRSF12A, TNFRSF14, TNFRSF9, TNNC1, TOMM34, TOX, TOX4, TPBG, TPD52, TPD52L2, TPM1, TPM4, TPMT, TPST1, TPST2, TRABD2A, TRAM2, TRAPPC4, TRIM38, TRIM55, TRIOBP, TRIP6,
TRNAU1AP, TRPC4, TRPS1, TSPAN13, TSPAN18, TSPAN2, TTK, TTLL3, TTYH3, TUBA1C, TUBB, TUBE1, TUSC1, TWSG1, TXNIP, TYMS, UAP1, UBA7, UBE2F, UBE2W, UBR4, UCN2, UGT1A8, UGT8, UNC5B,
URGCP, UROD, VAMP3, VAMP8, VARS1, VCL, VEPH1, VLDLR, VOPP1, VPS28, VPS72, VSIG2, VTA1, WASF3, WASHC2A, WDR1, WFS1, WNT5B, WSCD1, XBP1, XPO6, XRCC6, XXYLT1, YTHDF3, YWHAZ,
ZC3H12A, ZC3H7B, ZC3HC1, ZDHHC8, ZFAND1, ZFHX4, ZMIZ2, ZNF106, ZNF160, ZNF175, ZNF304, ZNF391, ZNF440, ZNF529, ZNF548, ZNF608, ZNF626, ZNF695, ZNF699, ZNF700, ZNF703, ZNF706, ZNF724, ZNF808, ZNF816,
ZNF83, ZNF841, ZNF85, ZNF850, ZNF888, ZNF90, ZSCAN18, ZSCAN23, ZYX

Down-regulated or lower (1072):
AAAS, AADAC, ABCA3, ABCA5, ABCA7, ABCB1, ABCC1, ABCC2, ABCC3, ABCC4, ABCC8, ABCG2, ABLIM1, ACAA2, ACBD4, ACCS, ACLY, ACOT2, ACSS1, ACTMAP, ADAM23, ADAMTS10, ADCY1, ADCY9, ADD2,
ADGRA2, ADGRL1, ADPRHL1, ADRA1D, ADRA2C, ADRB1, AGR2, AGTR1, AHRR, AHSG, AK7, AKAP1, AKAP12, AKR1B10, AKR1C1, AKR1C2, AKR1C3, AKR1E2, AKT2, ALAD, ALDH16A1, ALDH1A1, ALDH2, ALDH3A1, ALDH3A2,
ALDH3B1, ALG5, ALOX12B, ALX1, AMIGO1, ANKRA2, ANKRD13B, ANKRD30A, ANKRD34B, ANO5, ANP32E, ANTXR1, ANXA1, ANXA10, ANXA13, ANXA4, AP2A2, AP3B1, AP4S1, APBB1, APLP1, APOC1, APOH, ARB2A, AREG,
ARFGEF3, ARHGAP26, ARHGEF1, ARHGEF26, ARHGEF28, ARL15, ARMC3, ARNT2, ARRB2, ARSG, ARX, ASB9, ASIC1, ASPNAT, ATOH8, ATP2A3, ATP6V0E2, ATP7A, ATP8B2, ATP9A, ATP9B, ATRNL1, AVPR1A, AXIN2, B3GNT3,
B4GALNT4, B4GALT4, B9D1, BAG3, BATF3, BAX, BCAT2, BCHE, BCORL1, BDH1, BEX2, BFSP1, BICC1, BIRC7, BMERB1, BMP4, BMP6, BMP7, BMP8B, BMPR1B, BPTF, BRD3, BRSK1, BRSK2, BRWD3,
BSCL2, BSN, BTBD9, BTNL9, C17orf113, C19orf81, C1orf115, C1RL, C1S, C2CD3, C2orf81, C3orf18, C4BPA, C5, C5orf63, C6orf141, CA8, CABCOCO1, CACNA1D, CACNA1G, CACNA1H, CACNG4, CACNG6, CACNG7, CADM2,
CADM4, CADPS2, CALY, CAMK1D, CAMKV, CASTOR2, CBFA2T3, CBLN3, CBX4, CC2D2A, CCAR2, CCDC106, CCDC125, CCDC144A, CCDC184, CCND3, CCNH, CCNT1, CCR7, CD37, CD38, CD9, CDKL2, CDS2, CEACAM19,
CEBPA, CELSR3, CENPV, CERS1, CGREF1, CHCHD10, CHDH, CHFR, CHGA, CHGB, CHL1, CHN1, CHRFAM7A, CHRNA4, CITED4, CKMT1A, CLDN2, CLMN, CLN6, CNKSR2, CNNM1, CNTN1, CNTNAP3, CNTNAP3B, COCH,
COL1A1, COL26A1, COL4A3, COL4A5, COL4A6, COL5A1, COL5A2, COQ10A, COQ8B, CORO2A, CPEB4, CPLX2, CPNE1, CPNE4, CPNE7, CPT1A, CRACD, CRISPLD1, CRLF2, CSDC2, CSGALNACT1, CTIF, CTSF, CTXN1, CXXC4,
CYB5A, CYB5B, CYBRD1, CYFIP2, CYP24A1, CYP26B1, CYP2S1, CYP3A5, CYP4F11, CYP4F12, CYP4F3, CYS1, DACH2, DACT2, DAPK2, DBNDD1, DBNDD2, DDX55, DEDD2, DENND5B, DEPDC1B, DHX40, DIABLO, DIMT1, DIPK1B,
DIRAS1, DKK1, DKKL1, DLK2, DLL3, DMKN, DNAJC22, DNAJC6, DNM1, DNMT3A, DOCK1, DOCK5, DOLPP1, DPEP1, DPYSL5, DRD1, DSPP, DSTN, DTX3, DYNC2I2, DYRK1B, EBF3, EBF4, ECHDC3, EDA2R,
EDAR, EDN1, EDN2, EFR3B, EGFL7, EHBP1, EHF, ELOVL2, ELOVL7, EMB, EML4, EMP3, EN1, EN2, ENPP4, ENTREP2, EOMES, EPB41L1, EPHA10, EPHA6, EPHB4, EPHX2, ERBB4, ERCC1, ETF1,
ETV4, EVA1C, EVL, EVPL, EXOC6, EXOC6B, EYA2, EYA4, F2R, F2RL1, F2RL2, F8, FAM133A, FAM168A, FAM24B, FAM89A, FAT1, FBLN1, FBN2, FBXL16, FBXO21, FBXO22, FCGBP, FDXR, FES,
FGA, FGFR1, FGFR3, FGL1, FIGNL2, FLRT2, FLRT3, FLT4, FMN2, FNDC10, FOSB, FOXA2, FOXD3, FOXE1, FOXF2, FOXJ1, FRAS1, FRK, FRMD3, FSD1, FST, FSTL4, FTCDNL1, FUOM, FUT2,
FZD9, FZR1, GABRA5, GABRB3, GABRE, GALC, GALM, GALNT10, GALNT12, GALNT15, GALNT17, GATA4, GATM, GCLC, GGT5, GJB1, GJD3, GLCE, GLDC, GLI1, GLI2, GLMP, GLP2R, GMCL1, GNPDA1,
GOLGA7, GOLGA8T, GPNMB, GPR20, GPR27, GPR37, GPRIN1, GRAMD1B, GRAPL, GRB7, GREM2, GRIK5, GRIN2C, GRIN2D, GRTP1, GSPT2, GSTP1, GYG2, H2AC25, H4C15, HACD3, HAND2, HBQ1, HCN2, HDAC4,
HEXIM1, HEYL, HGSNAT, HHEX, HID1, HIP1, HLF, HMCN1, HMGA1, HMGCLL1, HMX1, HNF1A, HNRNPH2, HNRNPLL, HNRNPUL1, HOGA1, HOOK1, HORMAD1, HOXC13, HPGD, HR, HRH2, HRK, HRNR, HS3ST3B1,
HSD17B14, HSD17B4, HSD17B8, HSPA1A, IER2, IGF1R, IGF2BP1, IGFBP4, IGFLR1, IGSF11, IGSF9B, IKZF2, IL11, IL11RA, IL31RA, INA, INSL4, INSR, IPO7, IQCN, IQGAP2, IRX2, ISL1, ISL2, ITGB4,
JAKMIP3, JAM3, JMY, JUP, KANK3, KAZALD1, KBTBD6, KCNC3, KCNF1, KCNG1, KCNH2, KCNH3, KCNH4, KCNH8, KCNK5, KCNN1, KCNN2, KCNQ2, KCTD15, KEAP1, KHK, KIAA0319, KIAA1549L, KIF13B, KIF16B,
KIF21B, KIF5C, KIRREL2, KLF5, KLRG2, KMT2B, KMT2D, KMT5C, KNDC1, KPTN, KRT7, KRT81, KYNU, LAGE3, LAMA5, LDB2, LDLRAD3, LENG9, LEO1, LGALS12, LGR6, LGSN, LHX2, LHX8, LIMCH1,
LIN7A, LINGO1, LIPH, LKAAEAR1, LLGL2, LMF1, LMTK2, LMTK3, LONRF2, LPGAT1, LRBA, LRFN3, LRFN4, LRIG1, LRP3, LRP6, LRPPRC, LRRC26, LRRC28, LRRC3, LRRC32, LRRC37A2, LRRC75B, LRRK2, LRRN2,
LSAMP, LY75-CD302, MACROH2A2, MAGEA6, MAML3, MAP10, MAP1LC3A, MAP1LC3B2, MAP2K6, MAP3K12, MAP3K15, MAP7, MAPT, MARCHF8, MARK1, MARK2, MAST4, MBD6, MCCC2, MCF2L, MDGA1, MDM2, MED11, MED29, MEGF9,
MEIOC, MEIS3, MEST, METAP1, METAP2, MGAM, MGAT5B, MGME1, MGMT, MGST1, MISP, MLLT11, MLPH, MMP17, MNX1, MORC4, MPG, MPP2, MREG, MRI1, MRPS21, MRPS27, MRPS34, MRRF, MSH3,
MSI2, MSL3B, MSX2, MTARC1, MTMR1, MTUS1, MUC13, MUC16, MUC5AC, MUC5B, MUC6, MYCBPAP, MYEOV, MYH14, MYO15B, MYO18A, MYO5C, MYOT, MYPOP, MYRF, NAA16, NALCN, NALF1, NALF2, NAP1L2,
NAT14, NBEA, NCOA7, NDNF, NDRG4, NDUFAB1, NDUFS2, NEBL, NFATC1, NFATC2, NGEF, NIPAL4, NKAIN3, NKAIN4, NKD1, NKD2, NKX2-4, NKX2-8, NLN, NLRP2, NME3, NME4, NOTCH3, NOVA1, NOVA2,
NOXA1, NPAS2, NPRL2, NPTX1, NPY4R2, NQO1, NR0B1, NR2F1, NR4A1, NR5A2, NRCAM, NRG1, NRIP1, NRTN, NSA2, NTN4, NTRK3, NTSR1, NUDT19, NUDT7, NUP210, NUP62, NUP62CL, NUTM1, OAS1,
OAZ2, OBSCN, OCLN, OLFM2, OPRL1, OR4M1, OSBPL1A, OSGIN1, OSR1, P2RY1, P4HA3, PADI2, PAFAH1B3, PALD1, PALLD, PALM, PALM3, PAPPA, PAQR5, PARM1, PATZ1, PAX7, PBX1, PCDH9, PCDHA11,
PCDHA12, PCDHA2, PCDHAC2, PCDHB5, PCDHGA7, PCDHGB4, PCDHGB5, PCED1B, PCLAF, PCM1, PCSK1N, PCSK6, PDE3A, PDE3B, PDE4A, PDE4B, PDE4D, PDE7B, PDE8B, PDE9A, PDGFD, PDGFRL, PDK2, PDK4, PDLIM5,
PDZD4, PDZD8, PELI2, PELP1, PER2, PGAP4, PGRMC1, PHF12, PHGDH, PHYHIPL, PIAS1, PICK1, PITPNM1, PKDCC, PKMYT1, PKP2, PKP3, PLA2G4A, PLAAT3, PLCD3, PLCH1, PLCXD1, PLD3, PLEKHA7, PLIN4,
PLPP2, PLPP5, PLPPR3, PLXNB1, PM20D1, PNMA6A, PNPO, PODXL2, POF1B, POLR2I, PON3, POPDC3, POTEC, POTEI, POTEM, POU2AF3, POU4F1, PPFIA3, PPFIBP2, PPL, PPM1D, PPM1L, PPME1, PPP1R12B, PPP1R14A,
PPP1R16B, PPP2R2C, PPP5C, PRAME, PRDM11, PRDM13, PRDM16, PREX1, PRKAB1, PRKCG, PRKCH, PRKX, PRODH2, PRPF40B, PRR12, PRR15, PRRT1B, PRSS12, PTCH1, PTK2B, PTP4A3, PTPRQ, PXMP4, PXYLP1, QPCT,
RAB10, RAB26, RAB27B, RAB31, RAB39A, RAB3D, RADIL, RALGPS1, RAP1GAP, RAPGEF5, RBFOX3, RBM20, RBP4, RBPMS2, RCAN3, RCBTB1, RCCD1, RCOR2, REEP1, REEP2, RETREG1, REXO2, RGS2, RHBDL3, RHOF,
RIBC2, RIMKLA, RIMS3, RNF150, RNF213, RNF43, RNFT2, RPH3AL, RPL39L, RPS27L, RPS6KA6, RSPH1, RSPO3, RTL5, RUNX3, RXRA, S100A3, S100A4, SACK1G, SALL2, SAMD11, SARS2, SBK1, SCARA5, SCD5,
SCN8A, SCNN1A, SEC14L4, SELENBP1, SEMA3E, SEMA6B, SEPTIN3, SERF1B, SERPINI2, SESN3, SFRP1, SFRP4, SGCA, SGCD, SH2D7, SH3RF3, SHISA2, SHISAL2B, SIGIRR, SIM2, SLAIN1, SLC12A2, SLC13A4, SLC16A4, SLC16A5,
SLC16A7, SLC16A8, SLC19A3, SLC22A17, SLC22A23, SLC22A3, SLC23A1, SLC25A33, SLC25A45, SLC26A11, SLC27A2, SLC27A5, SLC27A6, SLC29A2, SLC30A3, SLC30A5, SLC40A1, SLC45A1, SLC47A1, SLC4A7, SLC61A1, SLC68A1, SLC6A15, SLC6A16, SLC6A17,
SLC6A9, SLC7A2, SLC8A2, SLC9A2, SLC9B2, SLCO1B1, SLCO1B3, SLITRK5, SLPI, SLX1A, SLX4IP, SMAD6, SMARCA1, SMARCC2, SMOC1, SNAP91, SNCB, SNX5, SOBP, SOX12, SOX2, SOX21, SP9, SPATA18, SPATA32,
SPTB, SPTBN4, SPTSSA, SRC, SRCIN1, SREBF1, SRXN1, SSH2, ST6GAL2, ST6GALNAC3, ST8SIA4, STAT4, STK32B, STRA6, SUCNR1, SUDS3, SULF2, SUSD5, SYBU, SYNDIG1, SYNE1, SYNE2, SYNGAP1, SYNGR3, SYP,
SYT1, SYT17, SYT3, SYT6, SYTL5, TACC2, TACR1, TAFA5, TBCB, TBX18, TBX4, TC2N, TCEAL1, TCF7L1, TCIM, TCP11L1, TDRP, TEAD1, TEAD2, TESC, TFCP2, THADA, THBS3, THSD4, THSD7A,
TIAM1, TIMELESS, TIMM50, TKFC, TLCD2, TLE6, TM4SF4, TMEM106B, TMEM135, TMEM144, TMEM150C, TMEM151A, TMEM156, TMEM37, TMEM59L, TMEM63C, TMEM74, TMEM97, TMOD3, TMX4, TNPO1, TNS2, TNS3, TNS4, TOGARAM1,
TOX2, TP53, TP53I11, TP53I3, TP53INP1, TP53TG3F, TPM2, TPPP, TRAM1, TREH, TRERF1, TRIM28, TRIM32, TRIM67, TRIM7, TRPC6, TRPM4, TSEN54, TSPAN14, TSPAN6, TSPAN7, TSPEAR, TSPYL5, TTLL6, TTPA,
TTYH2, TUB, TUBB4A, TUBGCP2, TWIST1, TWIST2, UBA2, UBL4A, UCP2, UGDH, UGT1A7, UGT1A9, UGT2B7, UNC13D, UNC5C, UNC93B1, UPK1B, UPK3B, UQCRFS1, URI1, USPL1, VANGL2, VASH1, VAV1, VAV3,
VAX1, VCAN, VDR, VEZT, VGLL3, VPS35L, VSIG10L, VSX1, VWA1, VWA8, VWDE, WDR17, WDR41, WDR49, WDR72, WNK2, WNT9A, YEATS4, ZBED3, ZBTB1, ZBTB38, ZCCHC3, ZMYND8, ZNF146, ZNF185,
ZNF219, ZNF229, ZNF280A, ZNF385A, ZNF397, ZNF444, ZNF461, ZNF469, ZNF502, ZNF507, ZNF513, ZNF574, ZNF618, ZNF711, ZNF717, ZNF766, ZNF804A, ZNF853, ZNF862, ZNF875, ZYG11A, ZZEF1
